Gene set: FOLH1
Species: Homo sapiens
Database: Harmonizome dataset LINCS L1000 CMAP CRISPR Knockout Consensus Signatures
Description: folate hydrolase (prostate-specific membrane antigen) 1. This gene encodes a type II transmembrane glycoprotein belonging to the M28 peptidase family. The protein acts as a glutamate carboxypeptidase on different alternative substrates, including the nutrient folate and the neuropeptide N-acetyl-l-aspartyl-l-glutamate and is expressed in a number of tissues such as prostate, central and peripheral nervous system and kidney. A mutation in this gene may be associated with impaired intestinal absorption of dietary folates, resulting in low blood folate levels and consequent hyperhomocysteinemia. Expression of this protein in the brain may be involved in a number of pathological conditions associated with glutamate excitotoxicity. In the prostate the protein is up-regulated in cancerous cells and is used as an effective diagnostic and prognostic indicator of prostate cancer. This gene likely arose from a duplication event of a nearby chromosomal region. Alternative splicing gives rise to multiple transcript variants encoding several different isoforms. [provided by RefSeq, Jul 2010] (NCBI Entrez Gene Database, 2346)
Link: https://ncbi.nlm.nih.gov/gene/2346
Set type: gene perturbation
Association: gene-gene associations by differential expression of gene A following perturbation of gene B
Measurement: gene expression by L1000 assay

Increased expression (249):
IKBKE, BAMBI, XIC, TFPI2, TNFAIP3, CCL20, PRAME, LGALS3BP, ISG20, PEG10, ROBO1, CHP1, NVL, MAGEA3, SRPX, RFTN1, FN1, EFNA1, RGS10, THBS1, TMEM255A, GULP1, PITX3, AKAP12, TXNDC9,
SGK1, SERPINA3, CLEC2B, SDC4, IFI6, SGCE, NT5E, PLAT, JAG1, LPXN, IGFBP2, HEY1, ARHGAP15, ATF3, AQP3, PMAIP1, QSOX1, DCHS1, CXCL2, LTB, GNG11, C3, SERPINB2, SERPINE1, MAL,
BIK, LIMS1, CDH2, EIF5A, BAG3, COG7, GYPC, SNHG32, H2BC5, ARL6IP5, MT1E, GNAS, CD52, CDKN1A, TSC22D1, MT1X, NIBAN1, FOSB, TUBB2A, MX2, PPP1R13B, SFRP1, AMIGO2, GPR137B, KRT81,
CD27, UBE2L6, GCH1, IL6ST, ABLIM1, GOLT1B, MT1F, GLRX, HSPB1, MT1HL1, CRABP1, MIR22HG, NUPR1, PIK3IP1, DEGS1, BTG1, LBH, HAL, HMOX1, NCAM1, SAT1, BST2, EGR3, MAF, MYO6,
CTSA, FGG, RELB, CHIC2, WT1, HERC6, SMPDL3A, TMED3, PRKAR2B, ROPN1B, KDM5A, GALNT7, MATN2, CXCL8, ENDOD1, ZNF589, IL1B, GUCY2C, HDAC9, POSTN, TUFT1, FAM114A1, RGS1, NR4A2, P4HA2,
PIK3CD, PPFIBP1, ICOS, SP100, LXN, SPIB, L1CAM, NDUFB5, PTHLH, MFSD12, ADAM19, SERPINE2, MAP4K4, CMAHP, CYP4B1, MT1G, GADD45A, VGLL4, GPNMB, MT1H, ETFB, FCGBP, TNFSF4, STX8, LY96,
LINC00623, DOCK9, CD3D, RANBP2, ATG101, MICA, LIF, OSTM1, VIM, PARP12, SP110, LHFPL2, CXCR5, TM4SF1, ISG15, EGR1, IGSF3, GM2A, IGF1R, SPINK2, UBFD1, SSR3, MT2A, NQO1, EHD1,
NAV2, HIGD2A, CCNA1, DNAJC7, EDN1, MVP, TUBA1A, SH3TC1, CD59, TFPI, SLC35D2, KLF4, GGT1, UXT, WWTR1, THBS2, NDUFB2, NCALD, PRDX6, SEC24A, EDN3, ATP2B4, OLFML2A, CYB5R1, MOB4,
SERPINB8, VEGFA, BUD31, ABCG1, NUAK1, LRRC8D, MAOA, SLC43A3, HOXD1, PPP2R3A, RIPK2, CTSC, SCPEP1, ITPRID2, HSPA6, PHLDA2, PLPP2, TCIM, FGB, RBM34, ITPKB, TBCB, POLR2I, BPIFA1, SCAF8,
IFIH1, ZFP36, MIA, MAFF, TRANK1, SCNN1B, FRMD4A, UCHL3, HBEGF, NR4A1, PDZRN3, LRRN3, RAI14, ST3GAL5, TUBB6, TRIM14, CPA4, MAGED2, DCBLD2, PLAAT4, ATP6V0E1, SCG5, DHRS7, FOLR1

Decreased expression (250):
RPS4Y1, SIRT3, KDM5D, G0S2, EIF1AY, S100P, KIF20A, OLFM4, FCGR3B, CYP1B1, HSD11B1, ALOX5, GLUL, ENPP2, DAPK1, RHOB, S100A8, MYBPC1, HOXA10, DHRS2, S100A9, COQ8A, FGFR3, SKP2, CHST15,
LGR5, AMH, TNFAIP2, LYZ, GATA2, H1-10, CDC20, F13A1, ELN, SORD, TYMS, MPP1, PPARG, MNDA, CYP26B1, SUV39H1, SUB1, CA2, IVNS1ABP, MCM6, MYBL1, ANGPTL2, AQP9, HMGB1, KRT7,
KAZN, OLFML2B, DNAAF5, EEF1A2, GPSM2, CADPS2, PLS1, GCLM, RXRA, HMGCS1, MCM5, MCM2, ADGRG2, IPO5, TNFAIP6, TMSB15A, ANPEP, AKR1C3, SLC5A6, FTO, IFITM1, S100A12, RAB40B, FCGRT, SELENOP,
CSF2RB, HSD17B8, ABCA2, SLC14A1, CYBA, FHL1, SYBU, SLC37A4, THY1, UNG, ADI1, GCA, SEC14L1, CCDC92, GZMB, FANCL, ACYP1, CRISPLD2, CASP10, SPARCL1, FGR, MYO5C, MTHFD1, CTSZ, CDO1,
PGAM1, SUMO3, STEAP1, MDFIC, TSPAN8, LTF, SETBP1, PKIA, COMP, MARCHF8, COQ2, XPO7, MNAT1, TRIM29, FCER1G, AHCYL1, MTERF3, IFRD2, FCER1A, YWHAE, MMP12, PRUNE1, PDLIM1, CCL4, ACTA1,
MACROD1, H2AX, NCAPD3, ENOPH1, PLEK, NCF2, VARS1, UAP1, SEPTIN10, FASN, KIF18B, RBBP8, CTBP1, ICMT, LILRB2, CDC7, ZMYM2, IMPA2, PRC1, GNAQ, NPY, GUCY1B1, HSPA4L, NKX2-2, TYROBP,
PENK, HNRNPA2B1, ID4, GAS2, SLC1A3, FPR1, ENPP4, LEPR, MYL2, POLR2L, PPM1A, PBX1, FCGR2A, DEPDC1, REG3A, CA3, RAPGEF2, CBR4, SLCO4A1, ADAMTS5, OIP5, PSMD10, MAN2A1, GAS1, MYH2,
TACC1, CCL18, ASPM, PRKCB, FCGR2B, IDH2, SIPA1L1, GRP, FEN1, MAZ, CCR1, SEPHS1, PGD, MMP3, CCNA2, MACROH2A2, CD300A, PSAT1, TPM3, SNAP25, TUBGCP4, HNRNPH2, PRF1, SH3YL1, FERMT1,
MME, CD99, ANP32E, GMDS, CBX3, ARPP19, SRC, TOP2A, CCDC86, CDKN2A, DDX3Y, USP7, ADGRE2, LUC7L3, PRDX2, CCP110, LMNB1, PTP4A2, SNRPB, DUT, PAX6, KANK2, ABHD6, GLO1, LDB2,
CACNA1A, FUT9, NEFH, RNF141, CYP4F3, PER3, CSGALNACT1, KLHL41, IFITM2, CSRP3, CDKN2C, PRKDC, OGT, SIAH2, MXRA5, GCLC, UGDH, CEP55, RAB23, FDPS, AGR2, HBB, TBC1D9, ALDH3A1, HNRNPA0
